Experiment: NFE2L2 KO MOUSE GSE18344 CREEDSID GENE 1261 UP
Species: Mus musculus (genes given as human orthologs)
Database: ChEA3 benchmark signatures
Content: genes that go up after a single transcription factor is knocked out, knocked down or overexpressed (GEO study)

Genes (209):
KLF15, BEST1, UPK3B, CORIN, ST6GALNAC2, CCL2, SCN1B, CCAR2, ADAMTS15, TMEM119, PRDM5, CEMIP2, SEMA3G, CDKN2A, HYAL2, CTIF, UACA, TNFRSF12A, CALHM6, CCN5, IGKC, DNAJB5, VWF, A4GALT, DBP,
ALDH1A2, HSPA1B, COX8BP, TMC5, GOLM2, CCL7, CACNA1C, ANKRD34B, UBD, KLK10, TMEM252, STK39, MRGPRF, COL6A2, SAA1, LTF, THBS1, GDPD3, DHRS7C, ISLR, KRT15, PMVK, LZTS3, WSCD1, LMCD1,
CLCA1, ID1, SLC13A4, ELN, GPIHBP1, KCNE2, LAMA2, CFD, NTF3, FAM199X, EMILIN1, IL6, COX6B2, CXCL14, VNN3P, CD99, METAP1D, PRG4, JAG2, TNC, IDO1, CCL22, SFRP1, SELP, TIMP1,
ITGBL1, ADAMTSL4, REG3G, ID3, ABCA7, AQP5, CCL17, IDI1, LAMA1, TICAM1, RETSAT, DIO1, KLF4, KLK8, ITLN1, SQLE, CYP1A1, BCL3, LOXL1, GPC1, PLA2G12A, FN1, WSCD2, CXCL9, PLA1A,
A2M, TNNI3, MBD2, TMEM37, RAB4A, MYL9, BATF2, GFPT2, SRC, ADGRG3, RGS16, XXYLT1, SSH3, CALML3, ACTN2, PRMT8, GZMK, PHEX, SLURP1, SC5D, DMBT1, PDGFB, ALPK2, AHRR, FGL1,
CYTL1, PYGM, PORCN, SMPX, STARD4, GLYCAM1, TMEM150A, MYL3, ADI1, DDT, SLC25A29, RTN1, TMEM59L, ADGRD1, ACKR5, HSPA1A, TMEM14C, NR1D1, ARSJ, NNMT, CALCB, EPHA3, TGM1, ABHD1, SULT1C2,
CAP2, CSF2, MYL7, FAM110D, MUC16, ADGRL1, DHH, BPIFA1, TM4SF5, TMEM45A, LBP, COX7A1, MAT1A, RBM45, PGAM2, SMTN, ATG9A, DMRT2, COL5A1, SLC24A4, DCAF17, FAM3D, OLFML2B, BNC1, JAG1,
CDHR1, CDC42EP1, FAM167B, NOS3, NOTCH3, GBP6, SP5, PARD6G, LAMC3, TLE2, KANK4, SLC10A6, SCUBE2, ME3, PADI4, GDPD5, STAT1, SNED1, SLC27A3, SMAD6, CCN3, PAQR4, MAP3K6, ACTG2, WFDC12,
MUC5B, FST, ADAMTSL2, TNFSF9, SCARNA13, NLRC5, AOC1, TREM1, CTHRC1
